CPC006 A549 6H-BRD-K52075040-44.4
Homo sapiens, Enrichr library LINCS L1000 Chem Pert

Set type: genes differentially expressed after treatment with a drug or compound
Resource: https://clue.io/

Up-regulated or higher (50):
- PTMA (prothymosin alpha)
- NUSAP1 (nucleolar and spindle associated protein 1)
- IGHM (immunoglobulin heavy constant mu)
- ASMTL (acetylserotonin O-methyltransferase like)
- MNAT1 (MNAT1 component of CDK activating kinase)
- AAGAB (alpha and gamma adaptin binding protein)
- VCAM1 (vascular cell adhesion molecule 1)
- MTMR7 (myotubularin related protein 7)
- CHIT1 (chitinase 1)
- CASKIN2 (CASK interacting protein 2)
- TSPOAP1 (TSPO associated protein 1)
- AURKA (aurora kinase A)
- CDADC1 (cytidine and dCMP deaminase domain containing 1)
- BSPRY (B-box and SPRY domain containing)
- PCM1 (pericentriolar material 1)
- HDAC6 (histone deacetylase 6)
- PTK2B (protein tyrosine kinase 2 beta)
- C5 (complement C5)
- EP300 (EP300 lysine acetyltransferase)
- ANKRD12 (ankyrin repeat domain 12)
- CAMK2B (calcium/calmodulin dependent protein kinase II beta)
- UBE2C (ubiquitin conjugating enzyme E2 C)
- CA4 (carbonic anhydrase 4)
- MAIP1 (matrix AAA peptidase interacting protein 1)
- ASRGL1 (asparaginase and isoaspartyl peptidase 1)
- DCLK1 (doublecortin like kinase 1)
- HSPH1 (heat shock protein family H (Hsp110) member 1)
- CLN3 (CLN3 lysosomal/endosomal transmembrane protein, battenin)
- DEPDC1 (DEP domain containing 1)
- PHGDH (phosphoglycerate dehydrogenase)
- AGAP2 (ArfGAP with GTPase domain, ankyrin repeat and PH domain 2)
- KLHL21 (kelch like family member 21)
- RASGRF1 (Ras protein specific guanine nucleotide releasing factor 1)
- PODNL1 (podocan like 1)
- PTBP2 (polypyrimidine tract binding protein 2)
- BIRC2 (baculoviral IAP repeat containing 2)
- ERLIN1 (ER lipid raft associated 1)
- ATPAF2 (ATP synthase mitochondrial F1 complex assembly factor 2)
- HTR5A (5-hydroxytryptamine receptor 5A)
- MMP1 (matrix metallopeptidase 1)
- TMEM258 (transmembrane protein 258)
- GTF2H3 (general transcription factor IIH subunit 3)
- COQ8A (coenzyme Q8A)
- EGOT (eosinophil granule ontogeny transcript)
- CGREF1 (cell growth regulator with EF-hand domain 1)
- C2CD5 (C2 calcium dependent domain containing 5)
- BABAM2 (BRISC and BRCA1 A complex member 2)
- ARHGEF16 (Rho guanine nucleotide exchange factor 16)
- CD81 (CD81 molecule)
- OLFML2B (olfactomedin like 2B)

Down-regulated or lower (51):
- GABRR2 (gamma-aminobutyric acid type A receptor subunit rho2)
- TAPBPL (TAP binding protein like)
- HOXB8 (homeobox B8)
- CD58 (CD58 molecule)
- TBC1D9 (TBC1 domain family member 9)
- ITCH (itchy E3 ubiquitin protein ligase)
- YRDC (yrdC N6-threonylcarbamoyltransferase domain containing)
- CDK13 (cyclin dependent kinase 13)
- ALDH7A1 (aldehyde dehydrogenase 7 family member A1)
- AGPAT1 (1-acylglycerol-3-phosphate O-acyltransferase 1)
- IL12A (interleukin 12A)
- NPR2 (natriuretic peptide receptor 2)
- FUBP1 (far upstream element binding protein 1)
- KCTD5 (potassium channel tetramerization domain containing 5)
- ZNF10 (zinc finger protein 10)
- LHCGR (luteinizing hormone/choriogonadotropin receptor)
- PGAM1 (phosphoglycerate mutase 1)
- KIR3DL1 (killer cell immunoglobulin like receptor, three Ig domains and long cytoplasmic tail 1)
- NRIP3 (nuclear receptor interacting protein 3)
- NR2E3 (nuclear receptor subfamily 2 group E member 3)
- KCND3 (potassium voltage-gated channel subfamily D member 3)
- TDRD3 (tudor domain containing 3)
- ATP6V0A1 (ATPase H+ transporting V0 subunit a1)
- IPO7 (importin 7)
- KAT8 (lysine acetyltransferase 8)
- APOOL (apolipoprotein O like)
- ELK4 (ETS transcription factor ELK4)
- ALDH9A1 (aldehyde dehydrogenase 9 family member A1)
- ECPAS (Ecm29 proteasome adaptor and scaffold)
- KCNJ12 (potassium inwardly rectifying channel subfamily J member 12)
- KIAA0319L (KIAA0319 like)
- DSP (desmoplakin)
- IL13RA1 (interleukin 13 receptor subunit alpha 1)
- NUS1P3 (NUS1 pseudogene 3)
- HSPG2 (heparan sulfate proteoglycan 2)
- H4C6 (H4 clustered histone 6)
- ACAA2 (acetyl-CoA acyltransferase 2)
- APOE (apolipoprotein E)
- KAZALD1 (Kazal type serine peptidase inhibitor domain 1)
- AMDHD2 (amidohydrolase domain containing 2)
- PGM1 (phosphoglucomutase 1)
- AURKA (aurora kinase A)
- CLEC1B (C-type lectin domain family 1 member B)
- RECK (reversion inducing cysteine rich protein with kazal motifs)
- FAM120A (family with sequence similarity 120 member A)
- DYNLT3 (dynein light chain Tctex-type 3)
- CLEC2B (C-type lectin domain family 2 member B)
- ALDOA (aldolase, fructose-bisphosphate A)
- GTF2H2B (general transcription factor IIH subunit 2B (pseudogene))
- CDKN2D (cyclin dependent kinase inhibitor 2D)
- IRF5 (interferon regulatory factor 5)
